Organism: Homo sapiens
Source: Harmonizome dataset Tahoe Therapeutics Tahoe 100M Perturbation Atlas
Set type: drug perturbation
Association: gene-drug perturbation associations by differential expression of gene following drug perturbation
Measurement: gene expression by RNA-seq

Increased expression (100):
LRCH1 SPTBN1 LMO7 RNF43 SMAD3 SLC12A2 RUNX1 FAT1 B4GALT5 ITGA6 SNTB1 MAN1A1 ABHD2 ATP10B MYH9 YAP1 ABCA1 MLPH DNAJC15 TSC22D1 AHNAK IFNGR1 TCF7L2 ASPH NRIP1
DST PTBP3 SIPA1L2 MSI2 SPRED1 AOPEP SH3PXD2A PDZD8 SORBS1 EPHB2 TJP2 ENO1 MACF1 CTNNB1 IL20RA PRSS3 TC2N DUSP16 ZNRF3 DSPP CDHR2 ARGLU1 RASSF6 POTEF SHB
RNF149 ELF3 SYNE2 SLC2A1 MEIS2 CYP3A5 ADAM10 NIBAN2 AFF1 ITGA2 MGAT5 PLS1 CEMIP TBL1XR1 GAREM1 CEMIP2 EPB41L1 TMEM62 ETV6 PRSS22 TXNIP CTNND1 CREB3L2 SLK FTH1
PHLDA1 SLC37A1 TMEM45B MYL6 SRRM2 ARHGAP26 DUSP4 TOX3 ACSL5 MYO5B DIAPH1 EIF4G2 MAP2K6 LMTK2 VEGFA PELI1 ITM2B PKM PPARG RERE RBM26 MAP3K1 NCOR2 ARHGAP32 PTPRJ

Decreased expression (100):
- TPT1 (tumor protein, translationally-controlled 1)
- INTS6 (integrator complex subunit 6)
- EGR1 (early growth response 1)
- STAT1 (signal transducer and activator of transcription 1)
- LYZ (lysozyme)
- XAF1 (XIAP associated factor 1)
- RIGI (RNA sensor RIG-I)
- VCL (vinculin)
- EPSTI1 (epithelial stromal interaction 1)
- SP100 (SP100 nuclear body protein)
- RAB7A (RAB7A, member RAS oncogene family)
- PTMA (prothymosin alpha)
- PLSCR2 (phospholipid scramblase 2)
- PLSCR1 (phospholipid scramblase 1)
- RSAD2 (radical S-adenosyl methionine domain containing 2)
- HLA-B (major histocompatibility complex, class I, B)
- NPSR1 (neuropeptide S receptor 1)
- RNF213 (ring finger protein 213)
- HSPA5 (heat shock protein family A (Hsp70) member 5)
- ANXA2 (annexin A2)
- GAPDH (glyceraldehyde-3-phosphate dehydrogenase)
- SQSTM1 (sequestosome 1)
- ANKRD10 (ankyrin repeat domain 10)
- NDRG1 (N-myc downstream regulated 1)
- MX2 (MX dynamin like GTPase 2)
- PLA2G2A (phospholipase A2 group IIA)
- MUC20 (mucin 20, cell surface associated)
- EZR (ezrin)
- ZSWIM6 (zinc finger SWIM-type containing 6)
- PHF3 (PHD finger protein 3)
- IFIT3 (interferon induced protein with tetratricopeptide repeats 3)
- TM4SF1 (transmembrane 4 L six family member 1)
- PERP (p53 apoptosis effector related to PMP22)
- TJP1 (tight junction protein 1)
- IFI6 (interferon alpha inducible protein 6)
- H1-0 (H1.0 linker histone)
- AREG (amphiregulin)
- TM4SF19 (transmembrane 4 L six family member 19)
- SEC31A (SEC31 homolog A, COPII component)
- RPL35A (ribosomal protein L35a)
- EIF1 (eukaryotic translation initiation factor 1)
- HLA-E (major histocompatibility complex, class I, E)
- AHI1 (Abelson helper integration site 1)
- RPS6 (ribosomal protein S6)
- GOLGB1 (golgin B1)
- NT5C3A (5'-nucleotidase, cytosolic IIIA)
- PMP22 (peripheral myelin protein 22)
- MORF4L2 (mortality factor 4 like 2)
- GMDS (GDP-mannose 4,6-dehydratase)
- BLZF1 (basic leucine zipper nuclear factor 1)
- RPL34 (ribosomal protein L34)
- RPS24 (ribosomal protein S24)
- RABGAP1L (RAB GTPase activating protein 1 like)
- HM13 (histocompatibility minor 13)
- MX1 (MX dynamin like GTPase 1)
- NCOA7 (nuclear receptor coactivator 7)
- IGFBP3 (insulin like growth factor binding protein 3)
- HLA-C (major histocompatibility complex, class I, C)
- IFIH1 (interferon induced with helicase C domain 1)
- SPAG9 (sperm associated antigen 9)
- ZC3HAV1 (zinc finger CCCH-type containing, antiviral 1)
- ZCCHC7 (zinc finger CCHC-type containing 7)
- SCD (stearoyl-CoA desaturase)
- N4BP2L2 (NEDD4 binding protein 2 like 2)
- NUFIP2 (nuclear FMR1 interacting protein 2)
- DNAJC3 (DnaJ heat shock protein family (Hsp40) member C3)
- ARF1 (ARF GTPase 1)
- NF1 (neurofibromin 1)
- ARL6IP1 (ARL6 interacting reticulophagy regulator 1)
- RRBP1 (ribosome binding protein 1)
- JUN (Jun proto-oncogene, AP-1 transcription factor subunit)
- POU2F2 (POU class 2 homeobox 2)
- EIF2AK2 (eukaryotic translation initiation factor 2 alpha kinase 2)
- DDX60L (DExD/H-box 60 like)
- AP3B1 (adaptor related protein complex 3 subunit beta 1)
- ERBIN (erbb2 interacting protein)
- RBM39 (RNA binding motif protein 39)
- UBAP2 (ubiquitin associated protein 2)
- GNAS (GNAS complex locus)
- UFM1 (ubiquitin fold modifier 1)
- NABP1 (nucleic acid binding protein 1)
- MCTP1 (multiple C2 and transmembrane domain containing 1)
- ZNF292 (zinc finger protein 292)
- HCN1 (hyperpolarization activated cyclic nucleotide gated potassium channel 1)
- FTL (ferritin light chain)
- RPL7L1 (ribosomal protein L7 like 1)
- TUFT1 (tuftelin 1)
- TMSB10 (thymosin beta 10)
- DDX60 (DExD/H-box helicase 60)
- STAT3 (signal transducer and activator of transcription 3)
- OASL (2'-5'-oligoadenylate synthetase like)
- SLC38A2 (solute carrier family 38 member 2)
- PARP14 (poly(ADP-ribose) polymerase family member 14)
- HSPH1 (heat shock protein family H (Hsp110) member 1)
- EPCAM (epithelial cell adhesion molecule)
- POLR2A (RNA polymerase II subunit A)
- MAP7 (microtubule associated protein 7)
- PIBF1 (progesterone immunomodulatory binding factor 1)
- TSHZ2 (teashirt zinc finger homeobox 2)
- ANKHD1 (ankyrin repeat and KH domain containing 1)

Set: Gallic acid_COLO 205
Gallic acid perturbation in COLO 205 cell line (Tahoe Therapeutics)
